Organism: Homo sapiens
Source: CM4AI KOLF21J CRISPRi Gene Perturbation Atlas, Harmonizome

Up-regulated genes (218):
NFYB, TGM1, CACNG3, GNGT2, ANK3, PPIL3, S100Z, CATSPERZ, TRIM11, NUCB1, GIMAP4, BCL7A, TAS2R41, GDF5, CTXND2, LTF, PIP, NT5C1B, WNT4, TMED5, TDO2, LGALS9, FOXD1, ASB2, GGT5,
OR9H1, C1QTNF2, PRND, SCRT2, SLC25A6, TNS4, MS4A7, UMOD, ANKRD66, TRIM7, MMS22L, CLEC5A, LDB3, DSG2, CCDC187, COXFA4L2, ISLR2, DIRAS1, MT1E, C2orf78, ZFAND2B, HS6ST2, IL1A, NUTM2B, OSTN,
SS18, BTNL2, SIGLEC15, LGALS12, IFITM10, HOXD13, KCNJ9, TMEM131, PRMT5, CAVIN1, ROS1, HSPB9, PPBP, KLK4, ZNF33B, H4C15, ANKRD65, PNKP, OR2A1, MMP20, BET1, NR2F2, TMOD4, ISL1, TBC1D20,
LAMP2, NUPR1, BCAT2, TLE6, SLC17A8, MB, TEX35, NLRP14, PCDHGA3, PLAA, MYH7B, AKAP9, ASCL1, GPR62, ACSM2A, GPR132, THPO, PPEF1, PCDHA2, MYOC, TSSK4, PTGDR, PAX8, MYOF, FGFBP1,
MMEL1, PAX5, MYBPHL, LY6L, HAVCR1, SERPINB3, CIMIP4, LPAR5, TMEM71, RNF222, CRNKL1, MEPE, SLC23A3, FAM151A, PAGE2B, PRDM1, TSSK1B, PCDHB6, ZNF605, EVA1A, MZB1, IGLL1, VCX2, VAX1, CPA2,
P2RX6, PRELP, CLVS1, INVS, TTLL4, GPD1, MLANA, FDX1, CALML5, TSG101, CLEC18B, SH3TC2, CCDC163, TTC36, CDC14C, GPR42, ZNF211, MOG, MSX1, UBXN4, GOLGA6L10, CD27, MAN2C1, TEX48, ZIC4,
NPAP1, OC90, DUSP16, KCNE4, COMMD3, OLFM4, HTR3C, MRPL22, ZNF723, ITGBL1, BCAR1, VAV1, SAXO1, PGLYRP2, FOXE3, ABCD2, FAM177B, ASPA, BDKRB2, DNAJB2, NDP, AGXT2, BCO1, SLC15A5, RLBP1,
ABCB1, CDK11A, GNAT1, TTYH3, MINAR2, RSAD2, MRNIP, WDFY4, RBFOX3, FRG2C, APOL5, CD300A, TCEA3, GYS2, SPINK13, TRAF3IP3, ANO3, FCN1, TENT5C, ZNF546, SPATA25, DHRS2, COLGALT2, LRRC24, PLCZ1,
SLC25A21, PODN, PRR15L, SSTR1, VNN2, PWP2, PEAR1, KIF4B, PRSS41, SPATA31G1, DIO3, QRFP, OPALIN, PLIN4, DOK2, TBX21, RERGL, FOLR2

Silenced gene: RBM4B
